Hydroxyurea_SW 900
Homo sapiens, Harmonizome dataset Tahoe Therapeutics Tahoe 100M Perturbation Atlas

Hydroxyurea perturbation in SW 900 cell line (Tahoe Therapeutics)

Set type: drug perturbation
Association: gene-drug perturbation associations by differential expression of gene following drug perturbation
Measurement: gene expression by RNA-seq

Increased expression (100):
NAMPT, HIF1A, RICTOR, RBPJ, RNF145, GBE1, WAC, ZNF292, CXCL8, EPS8, ARID4B, HELZ, UBE2K, RPS6, PELO, UBA6, NUP58, GOLGA4, FNDC3B, RAB6A, PPP2R2A, PABPC1, COG5, FAM13A, ZFAND3,
TMEM165, SEC23A, ETNK1, IRAK3, ANXA5, NEK7, DHX15, CDC73, PUM2, PNISR, BIRC6, OGA, ARID2, SUCO, QKI, TENT2, VEGFA, BHLHE40, BTAF1, PSME4, LCORL, LUC7L3, MAP4K5, SPAG9, RPS12,
MT2A, MIS18BP1, RPL5, FHIP1A, MAP4K4, KMT2E, KMT2C, TFG, PTPN12, SETD5, ERO1A, FBXL5, CD109, TAF1D, UBE2D3, CDC27, GPRC5A, RLF, GOLT1B, TRIO, WTAP, MBNL1, USP3, PSMD14, ACBD3,
NDRG1, RBM39, RAP1B, PTBP3, TNPO3, FAM168B, CNOT2, SFXN1, MAP3K2, RNF24, WDR43, TPD52, PRRC2C, UGCG, RAB18, SSBP2, MARK3, EYA1, SREK1, PPP2R5E, GPBP1, JMJD1C, ZFR, ATP13A3, ZMYM2

Decreased expression (100):
- FN1 (fibronectin 1)
- HSP90B1 (heat shock protein 90 beta family member 1)
- NRG1 (neuregulin 1)
- ASPH (aspartate beta-hydroxylase)
- HSPA5 (heat shock protein family A (Hsp70) member 5)
- CANX (calnexin)
- HMGA2 (high mobility group AT-hook 2)
- UBC (ubiquitin C)
- SQSTM1 (sequestosome 1)
- GAPDH (glyceraldehyde-3-phosphate dehydrogenase)
- VCL (vinculin)
- TMSB10 (thymosin beta 10)
- PTMA (prothymosin alpha)
- AHNAK (AHNAK nucleoprotein)
- EXT1 (exostosin glycosyltransferase 1)
- ITGA1 (integrin subunit alpha 1)
- CYP1B1 (cytochrome P450 family 1 subfamily B member 1)
- NPM1 (nucleophosmin 1)
- STC2 (stanniocalcin 2)
- SYT1 (synaptotagmin 1)
- ATP1B1 (ATPase Na+/K+ transporting subunit beta 1)
- AKAP12 (A-kinase anchoring protein 12)
- ENO1 (enolase 1)
- PTGS2 (prostaglandin-endoperoxide synthase 2)
- IFI27 (interferon alpha inducible protein 27)
- MYH9 (myosin heavy chain 9)
- MAP1B (microtubule associated protein 1B)
- ITGA2 (integrin subunit alpha 2)
- HLA-B (major histocompatibility complex, class I, B)
- SLC5A3 (solute carrier family 5 member 3)
- KCNMA1 (potassium calcium-activated channel subfamily M alpha 1)
- LOC102724023 (glutamine amidotransferase class 1 domain containing 3B)
- MCL1 (MCL1 apoptosis regulator, BCL2 family member)
- PALLD (palladin, cytoskeletal associated protein)
- HSP90AB1 (heat shock protein 90 alpha family class B member 1)
- LIMCH1 (LIM and calponin homology domains 1)
- ZSWIM6 (zinc finger SWIM-type containing 6)
- TMSB4X (thymosin beta 4 X-linked)
- AEBP2 (AE binding protein 2)
- INTS6 (integrator complex subunit 6)
- RAI14 (retinoic acid induced 14)
- LOC112694756 (uncharaterized LOC112694756)
- RPS27A (ribosomal protein S27a)
- ATP2B1 (ATPase plasma membrane Ca2+ transporting 1)
- S100A6 (S100 calcium binding protein A6)
- CD55 (CD55 molecule (Cromer blood group))
- SOX4 (SRY-box transcription factor 4)
- H1-0 (H1.0 linker histone)
- APLP2 (amyloid beta precursor like protein 2)
- KCNQ5 (potassium voltage-gated channel subfamily Q member 5)
- IFI16 (interferon gamma inducible protein 16)
- IER3 (immediate early response 3)
- PLIN2 (perilipin 2)
- LRMDA (leucine rich melanocyte differentiation associated)
- SLC38A2 (solute carrier family 38 member 2)
- PLCB1 (phospholipase C beta 1)
- RNF213 (ring finger protein 213)
- HIPK2 (homeodomain interacting protein kinase 2)
- SFTPA2 (surfactant protein A2)
- SERPINE2 (serpin family E member 2)
- NTN4 (netrin 4)
- ARHGAP35 (Rho GTPase activating protein 35)
- LOXL2 (lysyl oxidase like 2)
- PDIA4 (protein disulfide isomerase family A member 4)
- ACTG1 (actin gamma 1)
- HDLBP (high density lipoprotein binding protein)
- DCBLD2 (discoidin, CUB and LCCL domain containing 2)
- CALR (calreticulin)
- DDX5 (DEAD-box helicase 5)
- IFI6 (interferon alpha inducible protein 6)
- IGFBP3 (insulin like growth factor binding protein 3)
- HSP90AA1 (heat shock protein 90 alpha family class A member 1)
- FBN1 (fibrillin 1)
- ABR (ABR activator of RhoGEF and GTPase)
- JUN (Jun proto-oncogene, AP-1 transcription factor subunit)
- ABL2 (ABL proto-oncogene 2, non-receptor tyrosine kinase)
- LRRC23 (leucine rich repeat containing 23)
- PDE4D (phosphodiesterase 4D)
- SCD (stearoyl-CoA desaturase)
- BPTF (bromodomain PHD finger transcription factor)
- PITPNC1 (phosphatidylinositol transfer protein cytoplasmic 1)
- AHNAK2 (AHNAK nucleoprotein 2)
- RRBP1 (ribosome binding protein 1)
- CTSB (cathepsin B)
- RAD51B (RAD51 paralog B)
- PPP1R15A (protein phosphatase 1 regulatory subunit 15A)
- AHRR (aryl hydrocarbon receptor repressor)
- SVIL (supervillin)
- EGR1 (early growth response 1)
- VIM (vimentin)
- TPM4 (tropomyosin 4)
- FHL2 (four and a half LIM domains 2)
- ACTN4 (actinin alpha 4)
- SMAD3 (SMAD family member 3)
- SRRM2 (serine/arginine repetitive matrix 2)
- EEF2 (eukaryotic translation elongation factor 2)
- MRPS6 (mitochondrial ribosomal protein S6)
- GLUL (glutamate-ammonia ligase)
- SFRP1 (secreted frizzled related protein 1)
- ZMYND8 (zinc finger MYND-type containing 8)
